# XPA

Organism: Homo sapiens
Source: Harmonizome dataset CM4AI KOLF21J CRISPRi Gene Perturbation Atlas
Set type: gene perturbation
Association: gene-gene perturbation associations by differential expression of gene A following perturbation of gene B
Measurement: gene expression by RNA-seq

xeroderma pigmentosum, complementation group A. This gene encodes a zinc finger protein involved in DNA excision repair. The encoded protein is part of the NER (nucleotide excision repair) complext which is responsible for repair of UV radiation-induced photoproducts and DNA adducts induced by chemical carcinogens. Mutations in this gene are associated with xeroderma pigmentosum complementation group A. Alternatively spliced transcript variants have been found for this gene. [provided by RefSeq, Mar 2009] (NCBI Entrez Gene Database, 7507)

Increased expression (209):
GPR75, HES7, HORMAD1, TNFSF14, LMO1, PAX6, SLC22A13, ANKRD34A, ADAMTSL5, PCDH8, SLC35G5, NDST4, GLUD2, AGTR1, PDE6A, ASB15, SLC6A1, AKR7L, SACK1C, SERPINA10, SLC46A3, TNFRSF6B, TDRD9, TNS4, XKR3,
TENM2, BTBD16, DHRS9, MEIG1, FXYD2, CD22, MS4A12, GALNT5, VCX, CLEC14A, MRC1, UBA7, OC90, COPZ2, RIMBP3C, S100A3, NPIPA3, TAS2R10, ADH7, LGALS2, IL32, LOC124901872, PTH1R, ZNF726, VGLL2,
ACER1, SPATA31C2, FMO2, PDC, TMPRSS7, PAPOLB, GIPC3, GNGT2, CCN3, LOC124900192, NOTCH2NLB, SPAAR, SMIM35, POU2AF2, CBY2, TMEM273, RTL5, FAM237B, C4orf50, MOV10L1, C3orf80, PRB2, LIPC, EFHB, PVRIG,
CPED1, PLCXD3, PRB1, FER1L6, FAM178B, NPNT, SCRT2, SHC4, TAS1R1, TMEM179, GJD2, SLC12A3, AWAT1, TLR4, NHLRC4, TACSTD2, GJA4, TMEM132E, NUPR1, TEKT2, PCDH12, ANKS4B, FBXO40, PSMG1, UTS2R,
CTXN2, SLC6A12, SPINK9, TDRD10, ARHGAP20, CNTF, CT55, CTAGE15, RAD51AP2, CLRN1, CYSLTR1, CITED1, ITGB7, LSMEM1, PLD6, ADAP1, GPR146, GPRC6A, DKK1, CLEC18B, TRIML1, GOLGA8R, CFH, GFY, EFCC1,
LRRC25, GDPD3, DLX2, IP6K3, PGR, IDI2, PLCD4, SH2D1B, PFN4, ITGA8, KCNH4, SLX1B, CD177, NUTM2A, AMER2, DAND5, PIK3C2G, SLX1A, CHRM4, TGM7, BPIFC, TRAF3IP3, APOL1, CHAD, CGA,
LIMS3, ADRA1B, POTEJ, PF4V1, KIF4B, HGFAC, ADAM21, GP1BB, WFIKKN2, GP1BA, PLA2G4E, MYT1L, GGACT, NOD2, TRMT6, DDHD1, RGS6, HADHA, KAZN, NYX, ALDH3A2, GTF3C5, MAPK8IP1, NELFA, ZNF200,
CYB5R2, SOBP, KCNS1, TAPT1, SETBP1, GORAB, KIF21B, SLC25A6, WDR89, AAGAB, LHX6, APLN, HMX2, WNK1, ARHGAP9, TMEM184B, IFFO2, ARHGAP29, ZFTA, PLAC8L1, NOL8, NTNG1, CDC25A, DHDH, S1PR5,
CRYBG3, CDK12, HACE1, NEURL1, NAB1, SP140L, PTPN14, GEMIN7, DUSP19

Decreased expression (105):
BHLHE40, CLIP4, AMDHD1, DAZAP2, FGF18, RNF222, ABCA12, AGBL4, CATSPERD, CYP3A7, TBX22, DNAH1, SUCO, SLC5A11, ARSA, FAM216B, ACOT12, ATP1A4, ITIH4, CACNA1I, ZBTB42, IQCC, ZFP69, HSPB2, ALAS2,
ARHGEF38, SLC12A5, CNTFR, PABPC1L2B, GABRA4, ADRA2A, ELFN2, UPK1A, CFAP206, RASGRP3, MUC6, ZAN, PCDHGB7, STYK1, CCDC92, WFDC8, GABRR1, ZNF2, NPIPA5, CHST2, ALOX5, AKR1E2, RND2, CCDC66, SOX4,
PARP1, RWDD3, SEMA4B, PLEKHG4, NAP1L1, SCN1B, GPRASP1, ADAMTS9, PPP1R36, SLC49A3, NPY, NOSIP, NAA25, ATRIP, IMP4, METAP1, WDR54, GOLGA8A, VIM, CDH7, EXOC6, ACSL1, CUL5, ARGLU1, TEAD1,
JARID2, SIRAL1, FTSJ3, LINGO3, TAOK2, ANTXR1, PPARG, SPATA12, ECI2, ADGRG5, LPGAT1, MYRFL, C20orf203, SNRNP200, AATF, CCDC81, AIFM2, PHF7, CPOX, ZFP64, B3GAT2, ANKRD17, RAB28, TTF1, SUB1,
TTLL11, ENDOD1, ZNF723, TCF24, XG
